ZFPM1
Homo sapiens, Harmonizome dataset CM4AI KOLF21J CRISPRi Gene Perturbation Atlas

zinc finger protein, FOG family member 1.  (NCBI Entrez Gene Database, 161882)

Set type: gene perturbation
Association: gene-gene perturbation associations by differential expression of gene A following perturbation of gene B
Measurement: gene expression by RNA-seq

Increased expression (249):
PLB1, CNTN3, SYCE3, PRTN3, TRIM73, SEMA4F, VAV1, LRRC43, MMP19, SLC34A2, ARRDC2, GC, P2RY8, FER1L6, TMOD4, FNDC8, ZEB2, SIRT4, MPP4, AADACL3, ASGR2, EDN1, SCNN1G, C19orf67, ASB17,
PAX4, SSTR5, PAX2, OR2AG1, DUSP10, RASSF10, TBX15, TTC39A, WNT3A, FOXA2, PRSS41, GJB3, SHCBP1L, SLC39A12, CLEC14A, CPLX3, ATP1A4, RPEL1, OIT3, LOC105378220, ITIH2, ABCA4, AVP, ACOT12, RHOXF2,
GPR20, MYCT1, SLC23A1, MOGAT3, C12orf71, PTGER1, C1orf141, RLN1, C8orf74, LOC102724877, KIF1C-AS1, ADGRG3, ZG16, MGAT4D, SPI1, SPATA31C2, APOBEC3H, CYP2C8, MYZAP, BDKRB2, IMPG1, PTH1R, H2BC1, REELD1, ARMH2,
MEIOSIN, ODAPH, DEFB131B, CATSPERZ, RNF227, CBLIF, DNAI7, CCN3, MSGN1, CCDC42, HNF1B, PRB2, CAPN14, CD300LG, ABCC2, HTR6, USP26, MS4A4E, GPR55, ADGRE3, CELF3, TNFSF13B, PCDHB11, IL16, LGSN,
GDF6, SAMD11, LRRC3C, NPIPB9, SP140, GOLGA6L4, ERVFRD-1, LCAT, CD1C, TREH, VSTM1, SEMG1, OR52L1, CFAP61, GAL3ST2, COL9A2, NPPA, COL11A2, PIP, BOLL, FIGLA, NT5DC4, PRSS55, GDPD4, CTSO,
SUN3, PLGLB2, SPEF1, CNTF, PAGE4, FAM177B, SLC52A1, OLFML1, WFDC8, WFDC1, CLEC4C, BPIFB4, C22orf42, APBB1IP, FOXE3, SERPINA5, KLHL1, CLDN34, NLRC3, PLA1A, SLCO2B1, IDI2, HSD11B1, LHX6, ADAM18,
OR6B1, CACNG3, CCNA1, KCNA2, CCDC177, OR14A2, GCSAML, PITX3, RDH16, ALDH8A1, TMEM184A, MEIG1, DRC1, ANXA2R, CHTF8, KRTAP5-2, FXYD2, REG1A, ANGPTL4, IFITM10, LGALS14, CLCA4, RBBP8NL, LRRC31, POTEJ,
ZNF534, C11orf42, RIN1, ANXA8, GMPR, CRB2, POT1, ALX3, MAF1, TPRKB, CTNND1, TMEM258, CDCP1, ACOT13, WDR35, ZNF607, LCMT1, RGN, CACNA1G, NOS3, LEAP2, SEC61G, MSL1, SAR1A, CHURC1,
ACP5, NPIPB6, LRRC9, ASCC3, ANXA4, DPP6, MMP15, OTOA, RPL18A, UFL1, PDXDC1, TSPYL2, TMEM63A, ARHGAP19, AK1, ZNF8, ZMPSTE24, TRIM14, NOP16, FSTL3, FRMD1, CHGB, CCDC60, SMPDL3A, SLC44A4,
ZKSCAN1, POU3F1, GPC6, SKA2, GFOD1, FNTB, RBBP7, ZNF691, TBL1X, MZT2A, GNG2, TBC1D20, C5orf63, LAMA4, ZNF395, KLHL7, AMMECR1L, THSD7B, INTS3, PLOD3, TNFRSF11A, SMURF1, SOWAHC, CACNB3

Decreased expression (122):
- ST8SIA3 (ST8 alpha-N-acetyl-neuraminide alpha-2,8-sialyltransferase 3)
- CCDC121 (coiled-coil domain containing 121)
- DNAH6 (dynein axonemal heavy chain 6)
- EPC1 (enhancer of polycomb 1)
- GRAMD2A (GRAM domain containing 2A)
- CPED1 (cadherin like and PC-esterase domain containing 1)
- BMX (BMX non-receptor tyrosine kinase)
- ANKRD37 (ankyrin repeat domain 37)
- C17orf114 (chromosome 17 open reading frame 114)
- BNC1 (basonuclin zinc finger protein 1)
- ABCA13 (ATP binding cassette subfamily A member 13)
- AMIGO1 (adhesion molecule with Ig like domain 1)
- AZIN2 (antizyme inhibitor 2)
- EVPL (envoplakin)
- NATD1 (N-acetyltransferase domain containing 1)
- SHD (Src homology 2 domain containing transforming protein D)
- HIPK4 (homeodomain interacting protein kinase 4)
- SLC37A2 (solute carrier family 37 member 2)
- GYS2 (glycogen synthase 2)
- TNFRSF6B (TNF receptor superfamily member 6b)
- PRDM1 (PR/SET domain 1)
- FGF4 (fibroblast growth factor 4)
- PFKFB1 (6-phosphofructo-2-kinase/fructose-2,6-biphosphatase 1)
- ANGPT4 (angiopoietin 4)
- ATG9B (autophagy related 9B)
- PEBP4 (phosphatidylethanolamine binding protein 4)
- OR2F1 (olfactory receptor family 2 subfamily F member 1)
- RELN (reelin)
- FAM209B (family with sequence similarity 209 member B)
- C7orf78 (chromosome 7 open reading frame 78)
- DAW1 (dynein assembly factor with WD repeats 1)
- RAPGEF3 (Rap guanine nucleotide exchange factor 3)
- RUMY3 (RUMY family member 3)
- KCNA3 (potassium voltage-gated channel subfamily A member 3)
- PLA2G2A (phospholipase A2 group IIA)
- INHBE (inhibin subunit beta E)
- PDE11A (phosphodiesterase 11A)
- USP30 (ubiquitin specific peptidase 30)
- PAQR9 (progestin and adipoQ receptor family member 9)
- ZNF382 (zinc finger protein 382)
- FBXL20 (F-box and leucine rich repeat protein 20)
- NANOG (Nanog homeobox)
- BTBD10 (BTB domain containing 10)
- PLPPR1 (phospholipid phosphatase related 1)
- ETFDH (electron transfer flavoprotein dehydrogenase)
- IMMP1L (inner mitochondrial membrane peptidase subunit 1)
- SATL1 (spermidine/spermine N1-acetyl transferase like 1)
- RAP1A (RAP1A, member of RAS oncogene family)
- WDSUB1 (WD repeat, sterile alpha motif and U-box domain containing 1)
- ADAMTS5 (ADAM metallopeptidase with thrombospondin type 1 motif 5)
- CD101 (CD101 molecule)
- IQSEC2 (IQ motif and Sec7 domain ArfGEF 2)
- TAP1 (transporter 1, ATP binding cassette subfamily B member)
- ITGA1 (integrin subunit alpha 1)
- FAM193B (family with sequence similarity 193 member B)
- GORASP2 (golgi reassembly stacking protein 2)
- COPS8 (COP9 signalosome subunit 8)
- ACSL1 (acyl-CoA synthetase long chain family member 1)
- TSPAN10 (tetraspanin 10)
- WASHC1 (WASH complex subunit 1)
- EEIG1 (estrogen-induced osteoclastogenesis regulator 1)
- MCMDC2 (minichromosome maintenance domain containing 2)
- BTBD6 (BTB domain containing 6)
- ABITRAM (actin binding transcription modulator)
- SUGT1 (SGT1 assembly cochaperone of MIS12 kinetochore complex)
- CALHM2 (calcium homeostasis modulator family member 2)
- LTB4R (leukotriene B4 receptor)
- TMEM229B (transmembrane protein 229B)
- IFNAR1 (interferon alpha and beta receptor subunit 1)
- AKT1 (AKT serine/threonine kinase 1)
- HNRNPC (heterogeneous nuclear ribonucleoprotein C)
- HTR2B (5-hydroxytryptamine receptor 2B)
- THNSL2 (threonine synthase like 2)
- RSPRY1 (ring finger and SPRY domain containing 1)
- CBLC (Cbl proto-oncogene C)
- PABIR2 (PABIR family member 2)
- PIK3C2B (phosphatidylinositol-4-phosphate 3-kinase catalytic subunit type 2 beta)
- PPOX (protoporphyrinogen oxidase)
- ETF1 (eukaryotic translation termination factor 1)
- PYGM (glycogen phosphorylase, muscle associated)
- PDE2A (phosphodiesterase 2A)
- MARCHF11 (membrane associated ring-CH-type finger 11)
- C11orf24 (chromosome 11 open reading frame 24)
- USP7 (ubiquitin specific peptidase 7)
- CDC42BPG (CDC42 binding protein kinase gamma)
- ELF1 (E74 like ETS transcription factor 1)
- PPP4R4 (protein phosphatase 4 regulatory subunit 4)
- EEF1D (eukaryotic translation elongation factor 1 delta)
- ANKHD1 (ankyrin repeat and KH domain containing 1)
- ADCK5 (aarF domain containing kinase 5)
- SEZ6 (seizure related 6 homolog)
- FAM114A1 (family with sequence similarity 114 member A1)
- PBK (PDZ binding kinase)
- NFS1 (NFS1 cysteine desulfurase)
- IMPDH2 (inosine monophosphate dehydrogenase 2)
- IPPK (inositol-pentakisphosphate 2-kinase)
- COL2A1 (collagen type II alpha 1 chain)
- ARF1 (ARF GTPase 1)
- DAP (death associated protein)
- RALGAPB (Ral GTPase activating protein non-catalytic subunit beta)
- RAB35 (RAB35, member RAS oncogene family)
- SYPL1 (synaptophysin like 1)
- PCYOX1L (prenylcysteine oxidase 1 like)
- LIN37 (lin-37 DREAM MuvB core complex component)
- MUC19 (mucin 19, oligomeric (gene/pseudogene))
- NBPF14 (NBPF member 14)
- SLC12A5 (solute carrier family 12 member 5)
- ELOVL2 (ELOVL fatty acid elongase 2)
- SLC30A10 (solute carrier family 30 member 10)
- TRIM65 (tripartite motif containing 65)
- NAGK (N-acetylglucosamine kinase)
- SOCS4 (suppressor of cytokine signaling 4)
- MICALL1 (MICAL like 1)
- VEZT (vezatin, adherens junctions transmembrane protein)
- NR1H3 (nuclear receptor subfamily 1 group H member 3)
- PTPRU (protein tyrosine phosphatase receptor type U)
- ZNF681 (zinc finger protein 681)
- LPAR6 (lysophosphatidic acid receptor 6)
- TMTC2 (transmembrane O-mannosyltransferase targeting cadherins 2)
- ZNF134 (zinc finger protein 134)
- RHOA (ras homolog family member A)
- FAM111A (FAM111 trypsin like peptidase A)
